EIF5A2
Homo sapiens, CM4AI KOLF21J CRISPRi Gene Perturbation Atlas, Harmonizome

Up-regulated genes (255):
CLEC6A, DDX47, MYOC, PKIA, PRPF6, RASD1, MAGOHB, MYOZ2, SSC5D, RGPD8, C11orf86, MYF5, TRPM2, S100A2, KLHL33, H2BC14, TNFSF15, SCN10A, PSTK, AARS2, SMIM17, PSKH2, GUF1, ITGAD, RAF1,
TAS2R13, AOC1, PSMA8, SMIM5, SDF4, DCST1, C9orf152, FAM209A, CRYGN, INSM1, MROH5, UFSP1, CLDN34, MATCAP2, PDZRN4, PTGS1, ZBTB8B, MFSD6L, TLK2, ANO8, PSTPIP1, HCRTR2, TFPI, FMO1, CABIN1,
SF3B3, AADACL3, STING1, PAX9, TACSTD2, OR2AG2, FGF16, LRTM3, PLPP4, PIWIL3, CD274, ANKS6, KNG1, PRDM6, IL31RA, MR1, GATA1, ANKK1, LTBP2, SLC30A2, OPRD1, DEFB131B, ZNF683, POTEF, TRAF3IP3,
ACOT12, CSNK2A2IP, IER5L, SPINK6, ZXDB, YTHDC1, GYPB, PDE7B, BMX, TEX50, CTSO, BTBD18, PVALEF, PNOC, OR56A4, MANF, PRTN3, LGALS9B, F13B, ABHD1, C3AR1, DNAH8, KCNH3, LAMB4, LRRC71,
TMPPE, DARS2, LMOD3, P2RX3, ELFN2, C3orf85, CXCL2, ARHGEF15, ERCC3, LRRTM3, PNO1, SLC10A1, CYSRT1, ANXA13, FAIM2, CFB, LTB, RBFOX2, UMPS, CLCNKB, GPRC5C, RD3, ACTA2, MMD2, SNX31,
LSMEM1, NOX1, NEK4, C16orf86, C1orf74, IFRD1, SPON2, PHTF2, FAM131C, TMSB15A, IL19, TMEM45B, RNF152, LRRC15, GUCA1C, TXNDC8, CCDC134, POTEI, PTGDR2, ZNF777, ACP4, OCM2, OR51M1, TM4SF1, SON,
KLRB1, RBM24, TTPA, LMNTD2, P2RX2, HES2, GABRA2, PPARGC1A, SLC39A2, SLC6A3, P2RX7, SLC38A3, RASAL3, KCNA7, MTX3, KHDC3L, CLEC4C, ODAD1, C1orf105, HNRNPD, ZNF319, TIGD2, SVOP, EPOP, RPS29,
TRIM72, AJM1, STRIP2, USP15, SMKR1, LONRF2, PGRMC2, AMN, UBQLNL, AKNAD1, CTDP1, CACNA1F, TTC16, PCDHA1, ADRB1, CCDC187, WDFY1, IL5RA, KIF12, CLCA1, CABP7, HEATR9, KISS1, GNG8, INTS8,
ZNF705G, EGFL6, ARHGDIG, PCDHA3, GPAT2, CIITA, ZNF396, AGPAT3, RBP4, SREBF1, OVCH2, TNNI3K, COQ9, NOG, BHLHE40, CXCL13, TMEM272, GRM2, OOSP3, CSTL1, TRPM5, AXDND1, WEE2, ANXA9, CMTM5,
CCDC177, LNPEP, CDH15, NHLH1, AKR1C2, SLC4A2, COL17A1, OR2A1, B3GNT3, CWC27, C1orf87, FANCA, SELENOK, WFDC1, LEP, OSTN, CBLIF, TRPM8, SETD9, CHTF8, GH2, SSPN, GABRG2, DYDC2, PGAM4,
LRRC73, PCDHAC2, MTMR1, KASH5, NOX3
